# Racecadotril

Organism: Homo sapiens
Source: Enrichr library Proteomics Drug Atlas 2023
Set type: proteins whose abundance changes after treatment with a compound
Resource: https://www.nature.com/articles/s41587-022-01539-0

Up-regulated or higher (147):
- ABHD18 (abhydrolase domain containing 18)
- ACTL8 (actin like 8)
- ADGRL1 (adhesion G protein-coupled receptor L1)
- ALG8 (ALG8 alpha-1,3-glucosyltransferase)
- ANKRD13C (ankyrin repeat domain 13C)
- ANKRD26 (ankyrin repeat domain 26)
- ANKRD36 (ankyrin repeat domain 36)
- ANKRD44 (ankyrin repeat domain 44)
- APLP1 (amyloid beta precursor like protein 1)
- ATP13A2 (ATPase cation transporting 13A2)
- AXL (AXL receptor tyrosine kinase)
- B4GALNT1 (beta-1,4-N-acetyl-galactosaminyltransferase 1)
- BAIAP2 (BAR/IMD domain containing adaptor protein 2)
- BORA (BORA aurora kinase A activator)
- CACNA1E (calcium voltage-gated channel subunit alpha1 E)
- CALM2 (calmodulin 2)
- CALU (calumenin)
- CCN3 (cellular communication network factor 3)
- CCNF (cyclin F)
- COPZ1 (coat protein complex I subunit zeta 1)
- CRCP (CGRP receptor component)
- CREG1 (cellular repressor of E1A stimulated genes 1)
- CSNK1G3 (casein kinase 1 gamma 3)
- CST6 (cystatin E/M)
- DDX4 (DEAD-box helicase 4)
- DES (desmin)
- DRC4 (dynein regulatory complex subunit 4)
- EIF2B4 (eukaryotic translation initiation factor 2B subunit delta)
- ELL3 (elongation factor for RNA polymerase II 3)
- ENO1 (enolase 1)
- ENTPD7 (ectonucleoside triphosphate diphosphohydrolase 7)
- EREG (epiregulin)
- F3 (coagulation factor III, tissue factor)
- FAM177A1 (family with sequence similarity 177 member A1)
- FAM241B (family with sequence similarity 241 member B)
- FBF1 (Fas binding factor 1)
- FBXO17 (F-box protein 17)
- FRS2 (fibroblast growth factor receptor substrate 2)
- FUT1 (fucosyltransferase 1 (H blood group))
- GGT1 (gamma-glutamyltransferase 1)
- GINS4 (GINS complex subunit 4)
- GRID1 (glutamate ionotropic receptor delta type subunit 1)
- GTF2A2 (general transcription factor IIA subunit 2)
- H3C1 (H3 clustered histone 1)
- HNRNPK (heterogeneous nuclear ribonucleoprotein K)
- HNRNPU (heterogeneous nuclear ribonucleoprotein U)
- HOXA10 (homeobox A10)
- HPS1 (HPS1 biogenesis of lysosomal organelles complex 3 subunit 1)
- HRAS (HRas proto-oncogene, GTPase)
- HSD11B2 (hydroxysteroid 11-beta dehydrogenase 2)
- HSPA1L (heat shock protein family A (Hsp70) member 1 like)
- HYLS1 (HYLS1 centriolar and ciliogenesis associated)
- IFI35 (interferon induced protein 35)
- IFT43 (intraflagellar transport 43)
- ITGA6 (integrin subunit alpha 6)
- ITGB1BP1 (integrin subunit beta 1 binding protein 1)
- KANK3 (KN motif and ankyrin repeat domains 3)
- KLHL15 (kelch like family member 15)
- KRTCAP3 (keratinocyte associated protein 3)
- LRP12 (LDL receptor related protein 12)
- LSM3 (LSM3 homolog, U6 small nuclear RNA and mRNA degradation associated)
- LTO1 (LTO1 maturation factor of ABCE1)
- MARK2 (microtubule affinity regulating kinase 2)
- MCM9 (minichromosome maintenance 9 homologous recombination repair factor)
- MCPH1 (microcephalin 1)
- MCTP2 (multiple C2 and transmembrane domain containing 2)
- METRN (meteorin, glial cell differentiation regulator)
- MROH6 (maestro heat like repeat family member 6)
- MTSS2 (MTSS I-BAR domain containing 2)
- MYL3 (myosin light chain 3)
- MYL6 (myosin light chain 6)
- NEDD8 (NEDD8 ubiquitin like modifier)
- NIPSNAP3A (nipsnap homolog 3A)
- NR1D1 (nuclear receptor subfamily 1 group D member 1)
- NR2F2 (nuclear receptor subfamily 2 group F member 2)
- NUDT14 (nudix hydrolase 14)
- ODC1 (ornithine decarboxylase 1)
- ODF2L (outer dense fiber of sperm tails 2 like)
- OGG1 (8-oxoguanine DNA glycosylase)
- OIP5 (Opa interacting protein 5)
- PCBD1 (pterin-4 alpha-carbinolamine dehydratase 1)
- PEX5 (peroxisomal biogenesis factor 5)
- PKMYT1 (protein kinase, membrane associated tyrosine/threonine 1)
- PLEK (pleckstrin)
- PLPP6 (phospholipid phosphatase 6)
- PPFIBP1 (PPFIB scaffold protein 1)
- PREX1 (phosphatidylinositol-3,4,5-trisphosphate dependent Rac exchange factor 1)
- PRIMPOL (primase and DNA directed polymerase)
- PROSER3 (proline and serine rich 3)
- PRR3 (proline rich 3)
- PTMA (prothymosin alpha)
- PTP4A2 (protein tyrosine phosphatase 4A2)
- PUM1 (pumilio RNA binding family member 1)
- RGPD8 (RANBP2 like and GRIP domain containing 8)
- RLIM (ring finger protein, LIM domain interacting)
- RNASEH2C (ribonuclease H2 subunit C)
- RNF145 (ring finger protein 145)
- RSL24D1 (ribosomal L24 domain containing 1)
- RUFY3 (RUN and FYVE domain containing 3)
- RWDD1 (RWD domain containing 1)
- RXRA (retinoid X receptor alpha)
- SAMD4A (sterile alpha motif domain containing 4A)
- SAYSD1 (SAYSVFN motif domain containing 1)
- SCLT1 (sodium channel and clathrin linker 1)
- SERF2 (small EDRK-rich factor 2)
- SETDB2 (SET domain bifurcated histone lysine methyltransferase 2)
- SGSH (N-sulfoglucosamine sulfohydrolase)
- SH3RF2 (SH3 domain containing ring finger 2)
- SKP1 (S-phase kinase associated protein 1)
- SLBP (stem-loop histone mRNA binding protein)
- SLC16A10 (solute carrier family 16 member 10)
- SNPH (syntaphilin)
- SON (SON DNA and RNA binding protein)
- SORT1 (sortilin 1)
- SP2 (Sp2 transcription factor)
- SUCLG2 (succinate-CoA ligase GDP-forming subunit beta)
- SYAP1 (synapse associated protein 1)
- TBC1D25 (TBC1 domain family member 25)
- TBC1D30 (TBC1 domain family member 30)
- TBC1D31 (TBC1 domain family member 31)
- THAP3 (THAP domain containing 3)
- TMEM192 (transmembrane protein 192)
- TMEM98 (transmembrane protein 98)
- TNFAIP1 (TNF alpha induced protein 1)
- TPM2 (tropomyosin 2)
- TRAF3 (TNF receptor associated factor 3)
- TRAK2 (trafficking kinesin protein 2)
- TUBD1 (tubulin delta 1)
- UBE2B (ubiquitin conjugating enzyme E2 B)
- UBE2L6 (ubiquitin conjugating enzyme E2 L6)
- UCHL5 (ubiquitin C-terminal hydrolase L5)
- UHMK1 (U2AF homology motif kinase 1)
- YBX3 (Y-box binding protein 3)
- ZBTB25 (zinc finger and BTB domain containing 25)
- ZBTB45 (zinc finger and BTB domain containing 45)
- ZCCHC10 (zinc finger CCHC-type containing 10)
- ZFYVE26 (zinc finger FYVE-type containing 26)
- ZNF100 (zinc finger protein 100)
- ZNF180 (zinc finger protein 180)
- ZNF189 (zinc finger protein 189)
- ZNF225 (zinc finger protein 225)
- ZNF561 (zinc finger protein 561)
- ZNF566 (zinc finger protein 566)
- ZNF567 (zinc finger protein 567)
- ZNF778 (zinc finger protein 778)
- ZNF791 (zinc finger protein 791)
- ZNHIT3 (zinc finger HIT-type containing 3)

Down-regulated or lower (143):
- ALPK3 (alpha kinase 3)
- RBKS (ribokinase)
- TNNI2 (troponin I2, fast skeletal type)
- ECM1 (extracellular matrix protein 1)
- MYH4 (myosin heavy chain 4)
- PDCD4 (programmed cell death 4)
- CHST15 (carbohydrate sulfotransferase 15)
- ELF3 (E74 like ETS transcription factor 3)
- FTL (ferritin light chain)
- OASL (2'-5'-oligoadenylate synthetase like)
- GKAP1 (G kinase anchoring protein 1)
- CA3 (carbonic anhydrase 3)
- TIMM8A (translocase of inner mitochondrial membrane 8A)
- FGFR4 (fibroblast growth factor receptor 4)
- ACOT8 (acyl-CoA thioesterase 8)
- HRH1 (histamine receptor H1)
- S100A16 (S100 calcium binding protein A16)
- CXXC5 (CXXC finger protein 5)
- ZNF264 (zinc finger protein 264)
- KSR2 (kinase suppressor of ras 2)
- DUSP14 (dual specificity phosphatase 14)
- GRN (granulin precursor)
- SCNN1A (sodium channel epithelial 1 subunit alpha)
- MAPKBP1 (mitogen-activated protein kinase binding protein 1)
- GRAMD2B (GRAM domain containing 2B)
- CDC42EP3 (CDC42 effector protein 3)
- VTN (vitronectin)
- ADAMTS7 (ADAM metallopeptidase with thrombospondin type 1 motif 7)
- KDM6A (lysine demethylase 6A)
- CCN2 (cellular communication network factor 2)
- ARHGEF40 (Rho guanine nucleotide exchange factor 40)
- CNTN1 (contactin 1)
- RBL2 (RB transcriptional corepressor like 2)
- UQCRB (ubiquinol-cytochrome c reductase binding protein)
- HBA1 (hemoglobin subunit alpha 1)
- ZNF483 (zinc finger protein 483)
- IRF9 (interferon regulatory factor 9)
- NDRG1 (N-myc downstream regulated 1)
- HSH2D (hematopoietic SH2 domain containing)
- MYH8 (myosin heavy chain 8)
- FAR2 (fatty acyl-CoA reductase 2)
- IGFBP5 (insulin like growth factor binding protein 5)
- DEF8 (differentially expressed in FDCP 8 homolog)
- ACTN3 (actinin alpha 3)
- SLX4 (SLX4 structure-specific endonuclease subunit)
- BAIAP3 (BAI1 associated protein 3)
- FGFBP1 (fibroblast growth factor binding protein 1)
- TPM1 (tropomyosin 1)
- NDUFA11 (NADH:ubiquinone oxidoreductase subunit A11)
- COL1A2 (collagen type I alpha 2 chain)
- HMGXB4 (HMG-box containing 4)
- SYN1 (synapsin I)
- ABTB2 (ankyrin repeat and BTB domain containing 2)
- BCL2L12 (BCL2 like 12)
- TAF11 (TATA-box binding protein associated factor 11)
- KDM5B (lysine demethylase 5B)
- VAV1 (vav guanine nucleotide exchange factor 1)
- PCMTD1 (protein-L-isoaspartate (D-aspartate) O-methyltransferase domain containing 1)
- MACC1 (MET transcriptional regulator MACC1)
- TNFSF9 (TNF superfamily member 9)
- ZBTB38 (zinc finger and BTB domain containing 38)
- F13A1 (coagulation factor XIII A chain)
- ZSWIM1 (zinc finger SWIM-type containing 1)
- RNF13 (ring finger protein 13)
- TSPAN15 (tetraspanin 15)
- MYH2 (myosin heavy chain 2)
- PGGHG (protein-glucosylgalactosylhydroxylysine glucosidase)
- MYO15A (myosin XVA)
- TSPAN33 (tetraspanin 33)
- ERG28 (ergosterol biosynthesis 28 homolog)
- TSPAN3 (tetraspanin 3)
- BRD7 (bromodomain containing 7)
- FN1 (fibronectin 1)
- RNF181 (ring finger protein 181)
- VAPA (VAMP associated protein A)
- LYRM1 (LYR motif containing 1)
- GSTM5 (glutathione S-transferase mu 5)
- MRPL51 (mitochondrial ribosomal protein L51)
- FAM124A (family with sequence similarity 124 member A)
- CYBRD1 (cytochrome b reductase 1)
- RAB40C (RAB40C, member RAS oncogene family)
- CLSTN3 (calsyntenin 3)
- MARCKSL1 (MARCKS like 1)
- ATP2A1 (ATPase sarcoplasmic/endoplasmic reticulum Ca2+ transporting 1)
- ZNF200 (zinc finger protein 200)
- PDLIM3 (PDZ and LIM domain 3)
- RNF26 (ring finger protein 26)
- CENPT (centromere protein T)
- DBI (diazepam binding inhibitor, acyl-CoA binding protein)
- TACSTD2 (tumor associated calcium signal transducer 2)
- SAXO6 (stabilizer of axonemal microtubules 6)
- SLC45A4 (solute carrier family 45 member 4)
- MYOM2 (myomesin 2)
- FBXL20 (F-box and leucine rich repeat protein 20)
- ADARB1 (adenosine deaminase RNA specific B1)
- ATF3 (activating transcription factor 3)
- TPM4 (tropomyosin 4)
- CYBA (cytochrome b-245 alpha chain)
- CYP4F22 (cytochrome P450 family 4 subfamily F member 22)
- LYPD3 (LY6/PLAUR domain containing 3)
- INPP5J (inositol polyphosphate-5-phosphatase J)
- MYH7 (myosin heavy chain 7)
- GJC1 (gap junction protein gamma 1)
- PYGM (glycogen phosphorylase, muscle associated)
- NRP1 (neuropilin 1)
- LRRK1 (leucine rich repeat kinase 1)
- PLA2G6 (phospholipase A2 group VI)
- NKD2 (NKD inhibitor of Wnt signaling pathway 2)
- GDF15 (growth differentiation factor 15)
- HSBP1 (heat shock factor binding protein 1)
- PDP2 (pyruvate dehydrogenase phosphatase catalytic subunit 2)
- HLA-B (major histocompatibility complex, class I, B)
- PARP16 (poly(ADP-ribose) polymerase family member 16)
- ENTPD2 (ectonucleoside triphosphate diphosphohydrolase 2)
- UNKL (unk like zinc finger)
- POLR2M (RNA polymerase II subunit M)
- ZNF594 (zinc finger protein 594)
- TIMP3 (TIMP metallopeptidase inhibitor 3)
- SUPT7L (SPT7 like, STAGA complex subunit gamma)
- SEMG2 (semenogelin 2)
- GSTM4 (glutathione S-transferase mu 4)
- ZNF195 (zinc finger protein 195)
- FBXO41 (F-box protein 41)
- DNAJB9 (DnaJ heat shock protein family (Hsp40) member B9)
- C4BPA (complement component 4 binding protein alpha)
- FBP2 (fructose-bisphosphatase 2)
- TFDP2 (transcription factor Dp-2)
- IKZF5 (IKAROS family zinc finger 5)
- SGMS1 (sphingomyelin synthase 1)
- PCSK9 (proprotein convertase subtilisin/kexin type 9)
- LTN1 (listerin E3 ubiquitin protein ligase 1)
- CCDC158 (coiled-coil domain containing 158)
- VIM (vimentin)
- IFIT3 (interferon induced protein with tetratricopeptide repeats 3)
- IFIH1 (interferon induced with helicase C domain 1)
- CYP4F11 (cytochrome P450 family 4 subfamily F member 11)
- BCLAF3 (BCLAF1 and THRAP3 family member 3)
- MED29 (mediator complex subunit 29)
- MYH3 (myosin heavy chain 3)
- ZNF600 (zinc finger protein 600)
- WARS2 (tryptophanyl tRNA synthetase 2, mitochondrial)
- TINAGL1 (tubulointerstitial nephritis antigen like 1)
- MYH6 (myosin heavy chain 6)
